Organism: Homo sapiens
Source: Harmonizome dataset NIBR DRUG-seq U2OS MoA Box Gene Expression Profiles
Set type: drug perturbation
Association: gene-drug perturbation associations by differential expression of gene following drug perturbation
Measurement: gene expression by RNA-seq

Increased expression (52):
APRT RPLP2 UBA52 GSTP1 COX8A PHPT1 TBCB RPL37A RPS15 OLFML3 NDUFB10 CD59 PGP SNX8 EIF5AL1 MYL2 APEH MICOS13 SEC61A1 SNRPB FTL UNC13D C12orf57 UQCRC1 NDUFA13
MOV10 S100A6 HSD17B10 POLR2F PYCR1 PPP1R14B AP2S1 BLVRB FKBP2 CD81 NDUFC2 CTSA NDUFA11 ATOX1 RNF223 RABAC1 NF2 TIMM17B SEMA4A CAVIN1 LGALS1 RPL18A PCOLCE PAFAH1B3 FAAP20
CALR TMEM214

Decreased expression (12):
- LDHB (lactate dehydrogenase B)
- LSM1 (LSM1 homolog, mRNA degradation associated)
- VIM (vimentin)
- RPS23 (ribosomal protein S23)
- TPM1 (tropomyosin 1)
- RPS20 (ribosomal protein S20)
- TPT1 (tumor protein, translationally-controlled 1)
- RPL3 (ribosomal protein L3)
- PRIM2 (DNA primase subunit 2)
- EIF4G2 (eukaryotic translation initiation factor 4 gamma 2)
- PGK1 (phosphoglycerate kinase 1)
- PSMB2 (proteasome 20S subunit beta 2)

Gene set: AB-96-JV50_0.1uM
Dose=0.1uM, Zafirlukast, Leukotriene CysLT1 (LTD4) Antagonists targeting CYSLTR1, CYSLTR2 (Novartis, 5717)
Link: https://pubchem.ncbi.nlm.nih.gov/compound/5717
